Set: CPC006 AGS 6H-calpeptin-10.0
Species: Homo sapiens
Database: Enrichr library LINCS L1000 Chem Pert
Set type: genes differentially expressed after treatment with a drug or compound
Resource: https://clue.io/

Up-regulated or higher (94):
TM9SF1 CDC14B LDHC ANK1 GYG2 TCP11L1 LMO4 ZNF821 ARPC2 GBE1 CAPN10 TLCD3A DNAJB4 SMC3 ZNF862 GUF1 KCNK5 KCNN4 IDE TPI1 OCM2 CHKB ZNF365 APEH MARS1
CARD10 CUL4B ZNF329 SLC9A6 BICD1 PWP1 MEAK7 INF2 CEP76 DKFZP434A062 LSM14A CTTN ENPP1 IL16 CBLL1 KCNMA1 HLA-DRA AP1S1 AASS NPRL3 CCNF TNFRSF11B NMT1 ZNF83 NUBP2
NPY ECPAS CYP2R1 BTF3P11 CD4 ESR1 H2BC8 PPP2R5D KIAA0319L FOXM1 MSX1 PKP3 GAPDH MRPL15 ARF6 CASP6 MISP LBP TDRD3 CDK1 CPD CHN2 OGFRL1 KPNB1 BCAR3
CDX1 ITCH ACTL7A ODAD2 SMARCA4 HK1 ARHGDIB CD47 APMAP COL4A3 BNC2 STK38 RABEPK TMEM230 ATP6V0E1 ADA ASPN GABBR2 WBP1L

Down-regulated or lower (59):
HCG4, HNF4A, CR2, PRDM16, SQOR, GSK3A, G6PC2, DPY19L2P2, CCPG1, SEC22B, DEPDC5, STAMBP, SESN1, SRGN, PTPRF, DYNC1I1, TSPAN4, PTPRK, PTPRC, GDI2, PRX, RPN1, CALU, RFPL2, SPINK2,
SPEN, NALF2, PLS3, EGFR, ATXN7L1, CRYZL1, ERG, MBD3, CTBP2, HOXA10, BMP2K, RFX5, KAT6B, SLC3A2, LAMB4, LPGAT1, ASF1A, PLP1, HCG4B, HACD3, AIF1, CDK19, DNAJC1, GNA15, GPATCH8,
BDH2, RPL31, H3C11, XPO7, NUDT7, NOX4, ACSL5, PPP1R14B, COPZ2
